Gene set: CPC013 PC3 6H-s1154-10.0
Species: Homo sapiens
Database: Enrichr library LINCS L1000 Chem Pert
Set type: genes differentially expressed after treatment with a drug or compound
Resource: https://clue.io/

Up-regulated or higher (14):
MARS1 KLHL26 MIIP PDE4DIP KIF1C IGFBP1 DMWD NRIP3 TAX1BP1 JUN HTR5A HMOX1 COPS8 BRD3OS

Down-regulated or lower (7):
P2RY13 AMDHD2 AKR1C1 TIMM9 ATXN7L1 CRB1 CAPNS1
